Organism: Homo sapiens
Source: Harmonizome dataset CMAP Signatures of Differentially Expressed Genes for Small Molecules
Set type: small molecule perturbation
Association: gene-small molecule associations by differential expression of gene following small molecule perturbation
Measurement: gene expression by microarray

Increased expression (99):
EDN2 LSS CCDC7 PSCA ASAP3 NUPR1 CDC42EP1 SLCO2A1 EXOSC2 ALDOB POU5F1B ONECUT1 FABP6 FSCN3 CASP2 KIFC3 CFAP410 NTRK3 CYP2C9 FGF4 XAF1 DYM JAM3 SIGLEC7 BDKRB2
ZNF358 LIMK1 STAB2 GGT1 FABP3 OTULINL NDRG2 PML GNG7 RUNX3 SPAG8 INHBE GFI1 SPN TTC39A B3GNT3 SLC6A13 AFF3 NUP188 GK RAB6A KHDRBS1 OSBPL7 CD8A LGALS9
PRB4 APOH LAPTM5 PKNOX2 TFAP2A CCDC81 PRTN3 HEY2 DAO TUBA3C DGCR8 SCLY SOAT2 C1QB SPRR1B LAMC2 ICAM4 SH3TC1 ATG10 CEL KCNMB2 CILP PDE6A CADM4 MBD2
RPL7 ASPH KLF9 EFNB3 RNF5 GUCA1A PLCH1 HIPK2 ADGRE1 ITGA2B TRIM38 GPR162 CLCN1 SECTM1 RASGRP2 OGDHL ZNF589 NCOR2 EMP1 TNFRSF25 VWA5A KLF13 SPEG HYMAI

Decreased expression (97):
ABCC2 AKAP12 AP1S1 APH1A ARHGAP10 ARHGDIB ARID3B ARSB ATF7IP2 BAX BFSP1 CACNA1H CAMK1 CBX8 CCDC9 CCP110 CPPED1 CRYGC CYP17A1 DEAF1 DLK2 DNAJC28 EMID1 ERCC2 F2R
FBXO2 FIP1L1 FLT4 FOXI1 GADD45G GIT1 GNG4 GRAMD1C GTF2F2 GUSBP3 H2AC13 H2BC11 H2BC14 HIRA HTR1E HYAL3 IFI27 IFI6 IFIT1 INO80D INPP5J IRF9 KCNS1 KLHL25 LMNB1
MDM4 MEGF6 MMP15 MX2 NEUROD1 NFE2L3 NIPSNAP2 NOL12 NPY1R NPY4R OLFML2A PACS1 PCDHB3 PDE12 PDE6C PLA2G4C PLCB3 PLCD1 PNPLA6 PPP3R1 PRKCE PTDSS2 RIGI RNF126P1 RNF2
RPGRIP1L RPL23AP32 SCAI SCGB2A2 SCN1B SEMA4A SLC12A6 SLC22A14 SLC52A1 SLPI SPRR2B THRAP3 TLN1 TMEM209 TPSG1 TRIM21 TSC22D4 VIPR1 ZBTB22 ZNF286A ZNF34 ZNF552

Gene list: beclometasone-4403
